Organism: Homo sapiens
Source: Harmonizome dataset LINCS L1000 CMAP CRISPR Knockout Consensus Signatures
Set type: gene perturbation
Association: gene-gene associations by differential expression of gene A following perturbation of gene B
Measurement: gene expression by L1000 assay

Increased expression (250):
AGR2, RPS4Y1, MAP7, TLR4, FABP5, TOX3, CD320, ITM2A, GSTA4, EIF1AY, MMP12, KDM5D, ID4, RNF167, SRC, JAG1, NR2F1, TGM2, LGR5, TNC, AMACR, TBX3, PLA2G2A, WWTR1, TCTA,
CXADR, RAPSN, SORBS1, MYH11, COL4A5, CD2, TSPAN6, S100P, ALDH3A2, TSPAN8, TBC1D4, SEPTIN10, PCNA, ATP8A1, DACH1, PIR, PDLIM3, MAD2L1, SPRY2, PRKAR2B, STEAP1, S100A2, CDK2AP1, CEACAM6, LPXN,
TMEM158, TM4SF1, CPB1, PDE4D, LTF, HS2ST1, GCLC, NTS, BNIP3, CNR1, DES, RARRES1, ASF1A, RPS6KA5, KCNJ2, CD8A, ACTC1, CPA3, CETN2, LSM5, LEF1, AKAP7, EFNB2, CLEC7A, GPM6A,
NUDT9, CCR1, H2AZ1, NIPSNAP2, ALDH3A1, NME4, CXCL9, ACP3, MERTK, CEBPA, KCNMB1, NOX1, COL6A3, FCGR2B, CEACAM5, TMEM47, TARP, GPM6B, SLC14A1, TCEAL1, PTPRN2, LCP2, SLC39A6, HS3ST1, SORD,
BASP1, FLNA, GTF2H5, ELOVL5, BAG2, CXCL3, GPX2, DDX11, TNFAIP2, MANSC1, CD3D, AQP4, APOC1, HLA-DQA1, AUTS2, DHFR, NELL1, HSD11B1, SIRT3, CHN2, ST3GAL4, LDB3, GGH, MCAM, CCNB1,
EDNRB, AKR1B1, DHRS9, KCND3, RAD23B, SQLE, GNA14, ENC1, SEC23A, GET1, RNASE6, MYB, GRSF1, SELENOF, COL1A2, CTSC, MAP3K5, RRAGA, TMEM126B, KIF5B, ANP32E, TKTL1, SYNJ2, CHI3L2, NCK1,
CCL4, ZDHHC6, PTPRD, AIF1, NCKAP1, MS4A6A, MB, NAAA, EPB41L3, RAD21, ACACA, DDX3Y, SLCO1B3, SLC16A4, SEMA4D, SFTPA2, LPAR6, AHI1, CCNB1IP1, SLC38A6, GIMAP4, SDHAF3, PPA2, TTN, SMARCA1,
AMD1, USP7, GLO1, PCDH9, PRKCB, NUP50, CCNG2, CXCL1, SATB2, IL2RB, PTPN22, GGCT, SUN2, HIGD1A, PMP22, CCND2, PDHX, SUCLG2, NKX3-1, HSD17B12, TGFBI, CST7, DEGS1, SPEN, GTF2A2,
GZMA, DCK, CHI3L1, PFKL, HOXB2, SIM2, FOXJ1, PLPP1, RDX, FABP7, ABCA1, MAP2K6, SDHD, HOXB13, SASH3, CCDC86, ACTA1, COXFA4, FAM171A1, PAPSS1, CAAP1, ACP6, TBC1D9B, DSTN, SERPINE2,
LY86, EXPH5, LPAR1, CA14, SLC39A8, HLA-DPA1, SPTSSA, RDH11, COQ2, LCK, P2RY13, ENPP4, CD84, CPVL, MAOA, MTARC1, KCNN2, IFT81, MCTP1, TRAPPC3, ITGB3BP, RPA3, NMB, MUC4, PLN

Decreased expression (249):
CA2 ASS1 HSPA1A DNAJA3 CXCL12 THBS2 ISG20 IFI6 RAB29 SLC39A14 XIC ALB MT1X TXLNA RNPS1 EIF5A SDC1 MAT2A ALDOB MX1 XPO7 PXDN COL11A1 MSLN CRABP2
MAGEA3 ZNF395 CHST15 IFI27 KLF11 SLC38A1 TM4SF4 L1CAM VNN1 DEFB1 BBX NCOA3 KRT19 FOLR1 ADM PDZK1IP1 TIMP2 ISG15 MDK WDR13 ZHX2 CARD10 TFF2 EEF1A2 PLEKHA5
HSPA8 CASP2 GNPTAB RFTN1 CRP FMO1 TNFRSF10B MT1G ELF4 CIAO3 LEPROT S100A8 SLC5A6 ASPN CRABP1 PARP12 IL32 CXCL14 PDZD2 LRRC15 GAL LCP1 KRT8 CDV3 ZFP36L2
TIMM22 ADD3 ARID4A ERAP1 PCK1 AKAP12 SP110 ANPEP EIF2S3 DAXX STK10 PFKFB3 SP140L ANXA4 MT1HL1 COL10A1 IRF7 TRIM14 RGS13 ZFPM2 LGALS4 EHHADH SPPL2B BMP2 IFI35
DBN1 CYBA MCL1 DCN CTSA SPINT1 NOLC1 IFI16 IFIT1 JUP PQBP1 G0S2 MICB ADGRG6 DNAJC6 LINC00623 ECI1 GBA1LP CPT1A MFAP5 ZBED2 XPNPEP1 UCP2 PCSK1N SULT1C2
MT2A EPCAM ATG101 VAMP8 SLC3A1 LOX KCNJ16 BTF3P11 TNIP1 TOX EIF3G RBM34 RBM38 TFAP2C FOXD1 ROBO1 GATM GREM1 PPIF HYAL1 PEG10 RPL10 FUT1 SCN3A EGFL6
FADS3 ABAT SPINK1 RNF128 TFRC SLC25A6 CYP4B1 BBOX1 RUNX1 PRKD3 LY6E SH3TC1 PDGFRL VTCN1 ACKR3 SEZ6L2 ATF3 FGFR2 KLK11 MX2 OLFML3 MT1H ARNT2 DNAJB1 MT1E
NIBAN1 IER2 TMEM140 SCAND1 CA12 AREG IFIT3 GCH1 PLEKHM1 EIF5B TMT1A GALNT6 AKAP1 HERC5 CRISPLD2 HSD17B2 ALCAM TRIB3 DRAM1 SERPINA5 PTPN1 MYBL2 PROM1 LOXL2 GSTA1
ORC1 PRR13 FBLN2 INHBE SPRED2 TNS3 FLT3 SERPINA1 TRIM8 OGA SDC4 ACVR1B SGCE TFF1 GPR137B TMPRSS4 ANXA3 FIS1 TMEM45A MT1F BST2 RABGGTB WDR45 KLK10 TUFT1
VTN ZNF331 NT5E GUK1 STXBP2 CAVIN3 MGMT XK KLK5 PDE2A CD40 UROD RGS16 PSMC3 PLXNA2 TEX10 SYNE3 CYP27B1 CDC20 DPYS SRBD1 CX3CL1 USP11 ETFB

Gene set: B9D1
B9 protein domain 1. This gene encodes a B9 domain-containing protein, one of several that are involved in ciliogenesis. Alterations in expression of this gene have been found in a family with Meckel syndrome. Meckel syndrome has been associated with at least six different genes. This gene is located within the Smith-Magenis syndrome region on chromosome 17. Three alternatively spliced transcript variants that encode different proteins have been described for this gene. [provided by RefSeq, Aug 2011] (NCBI Entrez Gene Database, 27077)
Link: https://ncbi.nlm.nih.gov/gene/27077
